# BRD-K30836161_NCGC00185094-01_HEPG2_6.0_h_10.0_um

Organism: Homo sapiens
Source: Harmonizome dataset LINCS L1000 CMAP Signatures of Differentially Expressed Genes for Small Molecules
Set type: small molecule perturbation
Association: gene-small molecule associations by differential expression of gene following small molecule perturbation
Measurement: gene expression by L1000 assay

Increased expression (71):
1060P11.3, ABCC5, ANXA10, ARMCX1, ASPN, BEX4, BLNK, BTG2, CADM1, CCP110, CD44, CEP15, CLEC2B, CLU, COL11A1, COL6A1, CYP4B1, DPT, EMX2, EPHX1, EREG, ESR1, ETS2, F13A1, FAM3C,
FGFR2, FGL2, FRY, FRZB, GAS6, GPNMB, GUSBP3, H2BC21, IER5, IL6, KCTD12, LEF1, LRIG1, MAFB, MBP, MEF2C, MMP13, MPPED2, MXRA5, MYBL1, NIBAN1, NPRL2, OAS2, PDP1, PEA15,
PID1, PPP1R3C, PTGDS, RAB11FIP2, RAB38, RGCC, RIPK4, RPS6KA5, SNAI2, SOX17, STC1, TFAP2A, TIMP3, TNFAIP8, TNFSF10, TWIST1, TXNIP, WASF1, WT1, XIST, ZFPM2

Decreased expression (62):
PCNA, TRIM14, SERPINB1, PLK1, H2AZ1, AKAP12, CEBPA, MCAM, EHBP1, TCIM, CDCA4, SYNM, AMDHD2, PRMT1, ANXA2, SOX9, PHB1, CTTN, MDK, GMDS, COL9A3, CTSC, GDI2, CASP7, LYZ,
PAM, KPNB1, XPO7, IFRD2, IGL, ADI1, PKIG, IRAK1, ACTN1, TRAPPC3, CDC25B, TM4SF1, SCD, CRLF1, DHRS11, ITGA6, GSTT1, CHMP4A, MAPK13, CSE1L, SERPINA1, PTPRK, SNX11, HSPA8, MAP4K4,
IARS1, KIF5B, AGT, PNKP, KRT14, NME4, TF, ACSL1, AFP, LANCL1, ACSF2, STUB1
